Gene list: VPS72
Species: Homo sapiens
Database: Harmonizome dataset LINCS L1000 CMAP CRISPR Knockout Consensus Signatures
Description: vacuolar protein sorting 72 homolog (S. cerevisiae). The protein encoded by this gene is a shared subunit of two multi-component complexes, the histone acetyltransferase complex TRRAP/TIP60 as well as the chromatin remodeling SRCAP-containing complex. The TRRAP/TIP60 complex acetylates nucleosomal histones important for transcriptional regulation, double strand DNA break repair and apoptosis. The SRCAP-containing complex catalyzes the exchange of histone H2A with the histone variant Htz1 (H2AFZ) into nucleosomes. This protein may be responsible for binding H2AFZ, which has a role in chromosome segregation. This protein may also have a role in regulating long-term hematopoietic stem cell activity. Alternative splicing results in multiple transcript variants that encode different protein isoforms. [provided by RefSeq, Aug 2012] (NCBI Entrez Gene Database, 6944)
Link: https://ncbi.nlm.nih.gov/gene/6944
Set type: gene perturbation
Association: gene-gene associations by differential expression of gene A following perturbation of gene B
Measurement: gene expression by L1000 assay

Increased expression (250):
SERPINB2, TFPI2, SNAI2, CRISP3, S100P, CSTA, CYP4B1, SCGB2A1, GJA1, LTF, SLPI, SCGB1D2, TENT5A, SGK1, CA2, MMP1, LXN, KRT13, ID1, IFI44L, CEACAM6, PDGFD, MS4A3, TCN1, PERP,
NR4A2, KRT6A, CXCR4, EHD3, SERPINB5, HERC6, IFI27, IFIT1, MPO, OLFM4, CEMIP, ASPH, RGCC, MIR22HG, AKR1B1, DNMT3A, CEACAM8, RNASE2, MARCKS, CXCL1, KRT15, MX1, ELANE, SLC38A2, ITGA6,
CLEC2B, ISG15, MT1X, RND3, TGFBR2, LAMA4, TIMP3, LPXN, ELL2, CLCA4, MYLIP, DEFA4, BTG3, EGR1, EXT1, TGFBR3, H1-2, TPM4, YBX3, DDX21, SYBU, CNTN1, TRAM1, ID4, PRNP,
MS4A1, CLC, MEIS1, MX2, CITED2, CCN3, CXCL9, GZMA, DNAJA1, GPM6B, CEACAM1, CASP1, ESRP1, FGF13, ADAMTS5, C3, MMP9, BPI, MAP1LC3B, CD59, CXCL12, SFRP4, ADAMTS1, TMEM47, MMP8,
TMEM230, CCND2, SELENOT, H2BC5, S100A12, CXCL8, PRTN3, AZU1, RIOK3, HSP90AA1, APMAP, NRIP1, F2RL1, CD9, GZMK, S100A9, SLC2A3, MFSD1, SLC24A3, AUTS2, KRT20, ANXA1, PLAT, VSNL1, PMAIP1,
EPHA2, CRK, MAFF, RNASE3, TRIM22, P3H2, PTPRM, DHRS2, ITM2C, MCM2, NOP56, THBD, USP36, CDA, TBX3, PRG2, DEPTOR, HBEGF, H3-3B, PKM, MGAM, CLEC11A, RARRES1, S100A8, SFRP1,
RIPK4, KPNA4, KLF5, ATP1B3, MAP2K1, IL11, KCNN2, CD55, RRP12, SPRR3, SLC39A6, CD200, CDH1, ODC1, SAT1, CXCL11, SERPINE2, B3GNT2, MT1E, EGFL6, PGAM1, RET, GPNMB, NAMPT, IL33,
GPRC5A, WT1, MARCHF3, SASH1, KLHL21, P4HB, ZNF91, MAF, PSMA7, ABHD5, QPCT, SLC31A2, IRS2, SELENOP, MT1G, YRDC, FOSL2, CST7, DNAJB1, SCGB2A2, LGALS3BP, HGF, MID1, GALNT3, PCSK5,
PLPP1, MT1F, PHACTR2, AEN, DHRS9, FKBP14, ERBB4, SPEN, MPPED2, CEL, ADAM10, HACD3, TRIM29, EDNRB, GNLY, UGT2B28, TLR4, PINK1, EIF4A3, IFIT3, EIF5, XIC, RESF1, CCNA2, PRKAR2B,
ST3GAL5, CAB39, VLDLR, CCDC86, RHOBTB3, TMEM164, COL15A1, AQP3, HLA-E, ENPEP, MAP3K5, FNDC3B, SERPINI1, PLK2, NFKBIA, PFKFB3, SERPINB4, H2AC6, FLRT3, CTSB, BPGM, MT1H, TFDP1, MOSPD1, GPX1

Decreased expression (250):
VPS72, TIMM9, NIBAN1, CES1, PTP4A3, ZBTB18, FGFR3, TRAF5, COMP, SLC25A13, PROM1, TM9SF3, MDK, CYP1B1, NES, IGF2BP3, RAMP1, IGFBP2, RFX5, LBR, CASP2, BAD, SIRT3, HNRNPL, BAMBI,
DEGS1, HAX1, NEK2, KRAS, ANO1, TRIB3, CHRDL1, NUCKS1, FRZB, SF3B4, CLU, SH3TC1, MRPL24, MRPL9, PBK, SMCO4, F3, TIPRL, F12, SESN1, APH1A, NFIB, ANP32E, MELK, NUTF2,
COL9A2, VPS45, MAOB, CIAO3, HEATR1, RAB29, TAGLN2, TNFSF13B, SCRG1, FEZ1, GOLPH3L, CDC45, ELN, SERPINA3, NMU, PENK, ENOPH1, PEX11B, BGN, SLC75A1, CPS1, MSRB2, HADHA, SETDB1, TSNAX,
GLS, CKS1B, LAGE3, BPHL, TMEM176B, ELK3, PTGIS, JADE3, ALDH5A1, NSL1, TLK1, IPO9, ALB, TUBB2B, ASPM, CYP2E1, NPC1, AK4, KIF14, SLC67A1, RACGAP1, FDPS, CHN2, CRABP1, IL27RA,
SPINK2, SELENBP1, SLC37A4, SORBS3, LPGAT1, PARP1, SV2A, CEP57, GPSM2, TMEM106C, WWTR1, SYNM, CERS2, PDZK1, TMT1A, CHI3L1, PHF20, CDC42BPA, GPER1, ZNF217, NUP43, BMI1, ACOX2, CRLF1, DPYSL3,
MICU2, ANKRD27, IGFBP1, TTR, GALNT6, TIMM17A, SPON2, PMF1, PAH, DAP3, EIF2AK2, CYP51A1, BMPR1A, NSD2, SMYD2, THYN1, CPVL, CASP10, IARS2, CRYL1, ENAH, CLK2, CENPF, RAB13, PI4KB,
NEK3, GATA3, UCHL5, STAB1, HOPX, OXCT1, ARNT, DENND4B, PDHX, PEG10, GSTM3, PRUNE1, EFNA1, C1orf115, STT3A, MTMR11, AKR7A3, LSM2, PSMD4, QPRT, PLD3, GGT1, PHYH, LEPR, THBS3,
NUP210, SHB, APOC3, TPR, GRB7, L1CAM, FXYD6, ITIH1, RNF115, GCHFR, TMEM176A, LTBP2, ANGEL2, TMEM38B, CLMN, NPY, CDKN1B, SAP30, SHTN1, TMEM106B, C1QL1, GBA1LP, AHSG, ABCC6, EEF1A2,
PRIM1, TTC39A, TLE3, SF3A2, LAMTOR2, ODR4, PACSIN3, PMVK, POLR2D, KYAT3, CAMKK2, EFHD1, GPR88, HMCES, NPR3, C1orf56, PCSK6, TFR2, THBS4, CDC42SE1, RAPGEF5, EFNA4, JAM2, PDGFA, NDUFB1,
DESI1, SNRPE, MRTFB, DNAJC4, MOXD1, SERPINC1, CSF2RB, ABHD3, ATP5MC2, SERTAD2, HAND1, HPX, EXO1, POLR3C, RBM8A, BAZ2A, IFNAR2, TOR3A, CDT1, RRP15, SCNM1, ALCAM, PSMB4, SUV39H1, S100A11
